Set: Cholic Acid-1402 mg/kg in Water-Rat-Liver-5d
Species: Rattus norvegicus
Database: Enrichr library DrugMatrix
Set type: genes differentially expressed in rat or human cells and tissues after a compound
Resource: https://ntp.niehs.nih.gov/drugmatrix/

Up-regulated or higher (321):
Aadac, Abat, Abca8a, Abcb11, Abhd2, Acaa2, Acadm, Acadvl, Acly, Acox2, Acsl4, Actl6a, Adora3, Afg3l2, Ahcy, Aif1, Aifm1, Anapc11, Apcs, Apoa1, Apoc1, Arl4a, Arl6ip5, Asgr2, Aspg,
Tat, Atp1b1, Atp5f1a, Atp5f1c, Atp5mc2, Atp5mc3, Atp6v0b, Azgp1, Babam2, Baz1a, Bola3, Btf3, C18h18orf32, C1h11orf58, C1qc, C2, Calm2, Carhsp1, Ccl6, Cdc50a, Cdh1, Cfap20, Chka, Chmp5, Churc1,
Cldn3, Clk4, Cltc, Cmbl, Cnppd1, Commd6, Comt, Cops4, Cops9, Cox14, Cox19, Cox5a, Cox7b, Cpb2, Cr1l, Crem, Cstb, Cth, Ctsl, Cxcl1, Cyp2c22, Cyp2c6, Cyp3a18, Cyp4f6, Depp1,
Dnajc15, Dnase1l3, Dpp4, Dram2, Dus1l, Dusp11, Echdc2, Eef1b2, Eif4a1, Eif5, Emc2, Emc3, Enc1, Ephx1, Fabp1, Fabp2, Fads2, Fahd2a, Fcgrt, Fcna, Fgf9, Fkbp11, Fkbp1a, Fmc1, Fmo3,
Fth1, Fuca1, G6pc1, Gbe1, Gchfr, Gckr, Ggh, Gmfg, Gnpnat1, Gstt3, Hadh, Hebp1, Hexa, Hmga2, Hnrnpk, Hp, Hprt1, Hspe1, Htra1, Hypk, Ifrd1, Igfbp2, Impa1, Ipo7, Itih4,
Itpa, Ivns1abp, Jtb, Klkb1, Lamp1, Lamtor1, Lamtor4, Lcn2, Lrpap1, Lurap1l, Macroh2a1, Mal2, Maob, Mat1a, Mbl1, Mcee, Mdh2, Med21, Mfsd2a, Mgat4b, Mgmt, Minpp1, Mmp14, Mpc1, Mrpl16,
Mrpl17, Mrpl41, Mrpl53, Mrps30, Mrps33, Mrps7, Naxe, Ndfip1, Ndufa3, Ndufb11, Ndufb5, Ndufb8, Ndufv2, Nedd8, Nek7, Cbfb, Nipsnap1, Nme2, Nptxr, Nr0b2, Nudt4, Nupr1, Os9, Otc, Pacc1,
Parp16, Pcca, Pccb, Pck1, Pdcd2, Pdcd6ip, Pdia5, Pdlim1, Pecr, Pfdn1, Pgcka1, Phpt1, Pitrm1, Pla1a, Plekhf1, Pmpca, Pnpla2, Pnpt1, Pnrc1, Pold4, Polg2, Ppie, Ppp1cb, Prdx1, Prdx4,
Prodh2, Psma5, Psmb10, Psmb3, Psmb4, Psmb7, Psmb9, Psmd13, Psme1, Pttg1ip, Rab11a, Rab17, Rack1, Ran, Rbbp7, Rbis, Rbp1, Retreg1, Rexo2, RGD1561181, Rhoc, Rida, Rnase4, Rnf128, Rnf139,
Rnf217, Rnls, Rpl10, Rpl10a, Rpl12, Rpl23, Rpl32, Rpl35a, Rpl39, Rpl6, Rps10, Rps11, Rps15, Rps17, Rps19, Rps20, Rps3a, Rps6, Rps8, S100a16, Samm50, Sar1b, Sdhb, Sds, Selenof,
Selenoh, Selenop, Sephs2, Serf2, Serp1, Serpina10, Serpina3m, Serpina3n, Serpina7, Skap2, Slc10a1, Slc22a7, Slc37a4, Smim7, Sod1, Spcs3, Spp2, Srd5a1, Srsf5, St3gal6, Sub1, Tbca, Tbce, Tfam, Tfrc,
Tgoln2, Timm10, Timm13, Timm23, Timm8a1, Tm9sf2, Tmed10, Tmed7, Tmem183a, Tmem205, Tmem208, Tmem223, Tmem256, Tmem50a, Tmt1a, Tnfrsf9, Trap1, Trpm7, Tsc22d3, Tsku, Tspan12, Ttn, Txn1, Txndc15, Tyrobp,
Uba2, Ube2l6, Ubl3, Ugdh, UGT1A6, Ugt2b15, Unc50, Upb1, Uqcc2, Urod, Use1, Uso1, Usp5, Uxt, Vmp1, Vps29, Wfdc2, Yipf1, Zfand6, Zfp189, Zfp354a

Down-regulated or lower (279):
Vegfa Slc25a30 Slc19a2 Ndufb10 Pmvk Smad5 Fbxo9 Asic3 C4bpb Etf1 Aldh3a2 Sdf4 Fmo5 Rab38 Fam162a Plpp3 Id3 Eci3 Mrpl32 Gjb1 Clu Oaf Osgin1 Aldh6a1 Vtn
Arhgef19 Slc27a2 Nfe2l2 Ccdc47 Bri3 Clp1 Rab5if Baat Pigr Ddx24 Ei24 Spon2 Pdia4 Eef2 C13h1orf115 G0s2 Hhex Stac3 Plg Psmd4 Bkgd Adi1 Dcxr Myd88 Gne
Abcc6 Xylb Rdh16 Psmd3 Med1 Alb Ca5a Ndufs7 Helz2 Araf Lhpp Ppcs Ddx6 Nnt Marchf6 LOC366772 Atp2b1 Vkorc1 Cxcl12 Hao2 Kynu Psma4 Csad Pgrmc1 Slc25a10
Macrod1 Serpind1 Gk Mrps5 Gc Fos Gadd45a Raly Wbp1l Acp2 Msl2 Rnasek Kcna2 RGD1309362 Hacl1 Copz1 Stt3b Wbp2 Mpst Acadl Canx Cyp3a23-3a1 Smpd1 Dgat2 Nrep
Mgst1 Plk2 Msmo1 Mrps16 Amfr Atp5f1d Tpt1 Ppp1r3c C9 Hspa8 Mtarc1 Rcbtb2 Phlda3 Fmo1 Cisd1 Cp Gnmt Popdc2 Mpp1 Galnt2 Slc34a2 Ghdc Cideb Ftcd Msrb1
Slc25a20 Hrg Zfp598 Acsl1 Lcat Net1 Tmed9 Nap1l4 Nomo1 Ldha Gsta2 Lamp2 Jade1 Prkd3 Selenbp1 Cd14 Thada Ssna1 Alas2 LOC100125365 Hsd17b2 C3 Ninj1 Cyp2a2 Ppp2r1b
Prph Dpys Kmt2b HSD3B Tprg1l Ddx1 Pxmp2 Manf Papss2 Gdi2 Tmem97 Etfb Mvd Retsat Sc5d Cib2 P4hb Mpnd Psma1 Pon1 Cxxc5 Tubb4b Arap1 Cela1 Sert1
Khk Slc22a18 Hspa5 Ddc Dnajc3 Map2k5 Mrfap1 Reep6 Cyp2e1 Rbpms2 Aox1 Creg1 Isca2 Eif4g2 Apoa5 Idi1 Acss2 Adh1c Sars1 Txnip Notch2 Inmt Cavin3 Csrp1 SULT1C1
Cbs RGD1565157 Son Fads1 Cyp1a2 Fetub Gda Plbd2 Tcp1 Apoe Sparc Pemt Cyb5a Abhd14b Pts Zfp36l1 Pabir1 Ebp Nsdhl Sigmar1 Vps51 Amacr Gamt Cdip1 Shmt2
Cd302 Rnf10 Glul Pah Ldhal1 Esd Pdia3 Shfl Crot Acads Tsc22d1 Nr1h4 RGD1565889 Fgb Smim14 Atp5mc1 Echs1 Mvk Psmg1 Ak3 Gstm1 Gsta3 Tst Desi2 Ndufa5 Decr1
Ikzf5 Mrpl15 Sult2a1 Hal Stat2 Uqcrc2 Acaa1b Stbd1 Ces1c Orm1 Bsg Rai14 Ca3 Atp6ap2 Secisbp2l Cyp51 Lman1 Pgk1 Nfib Furin Nit1 Mxd4 Slc22a1 Icam1 Cpq
Pitpnb Akr1a1 Stard10
